# LJP007 HT29 24H-GSK-1059615-3.33

Organism: Homo sapiens
Source: Enrichr library LINCS L1000 Chem Pert
Set type: genes differentially expressed after treatment with a drug or compound
Resource: https://clue.io/

Up-regulated or higher (106):
- MTSS1 (MTSS I-BAR domain containing 1)
- KDM5B (lysine demethylase 5B)
- BHLHE41 (basic helix-loop-helix family member e41)
- IFITM1 (interferon induced transmembrane protein 1)
- CFTR (CF transmembrane conductance regulator)
- AMACR (alpha-methylacyl-CoA racemase)
- CELF2 (CUGBP Elav-like family member 2)
- RETREG1 (reticulophagy regulator 1)
- SELENOP (selenoprotein P)
- WDR45 (WD repeat domain 45)
- QPRT (quinolinate phosphoribosyltransferase)
- CP (ceruloplasmin)
- RAB40B (RAB40B, member RAS oncogene family)
- MARCKS (myristoylated alanine rich protein kinase C substrate)
- AOC1 (amine oxidase copper containing 1)
- ABCC3 (ATP binding cassette subfamily C member 3)
- MAMLD1 (mastermind like domain containing 1)
- DEFB1 (defensin beta 1)
- BEX1 (brain expressed X-linked 1)
- BNIP3L (BCL2 interacting protein 3 like)
- DYNLRB1 (dynein light chain roadblock-type 1)
- LGALS3 (galectin 3)
- MVP (major vault protein)
- MFAP5 (microfibril associated protein 5)
- CD55 (CD55 molecule (Cromer blood group))
- KLHL24 (kelch like family member 24)
- MINDY1 (MINDY lysine 48 deubiquitinase 1)
- PRUNE2 (prune homolog 2 with BCH domain)
- SLC3A1 (solute carrier family 3 member 1)
- STXBP1 (syntaxin binding protein 1)
- IFI27 (interferon alpha inducible protein 27)
- ACBD3 (acyl-CoA binding domain containing 3)
- RALGDS (ral guanine nucleotide dissociation stimulator)
- HERC6 (HECT and RLD domain containing E3 ubiquitin protein ligase family member 6)
- SLPI (secretory leukocyte peptidase inhibitor)
- ORAI3 (ORAI calcium release-activated calcium modulator 3)
- FOXO4 (forkhead box O4)
- DHRS7 (dehydrogenase/reductase 7)
- FOLR1 (folate receptor alpha)
- TNFSF10 (TNF superfamily member 10)
- GSN (gelsolin)
- ATP9A (ATPase phospholipid transporting 9A)
- GRN (granulin precursor)
- ACKR3 (atypical chemokine receptor 3)
- CST3 (cystatin C)
- AHCYL2 (adenosylhomocysteinase like 2)
- PLCB4 (phospholipase C beta 4)
- GOLGA8A (golgin A8 family member A)
- PDZK1IP1 (PDZK1 interacting protein 1)
- TOX (thymocyte selection associated high mobility group box)
- KRT20 (keratin 20)
- CEACAM6 (CEA cell adhesion molecule 6)
- FCGBP (Fc gamma binding protein)
- AKR1C3 (aldo-keto reductase family 1 member C3)
- TPP1 (tripeptidyl peptidase 1)
- TSPO (translocator protein)
- HSD17B11 (hydroxysteroid 17-beta dehydrogenase 11)
- DAPK1 (death associated protein kinase 1)
- ISG15 (ISG15 ubiquitin like modifier)
- CDKN1C (cyclin dependent kinase inhibitor 1C)
- ETNK1 (ethanolamine kinase 1)
- CEACAM5 (CEA cell adhesion molecule 5)
- HLA-DQA1 (major histocompatibility complex, class II, DQ alpha 1)
- NIPSNAP1 (nipsnap homolog 1)
- C1RL (complement C1r subcomponent like)
- CAPG (capping actin protein, gelsolin like)
- MARCKSL1 (MARCKS like 1)
- ANKRD10 (ankyrin repeat domain 10)
- SYNE2 (spectrin repeat containing nuclear envelope protein 2)
- CX3CL1 (C-X3-C motif chemokine ligand 1)
- EYA1 (EYA transcriptional coactivator and phosphatase 1)
- SOX4 (SRY-box transcription factor 4)
- SPINK1 (serine peptidase inhibitor Kazal type 1)
- S100P (S100 calcium binding protein P)
- CTSA (cathepsin A)
- RHOQ (ras homolog family member Q)
- PNMA2 (PNMA family member 2)
- OLFM4 (olfactomedin 4)
- ERBB3 (erb-b2 receptor tyrosine kinase 3)
- ERBB2 (erb-b2 receptor tyrosine kinase 2)
- NUPR1 (nuclear protein 1, transcriptional regulator)
- H1-2 (H1.2 linker histone, cluster member)
- IFI6 (interferon alpha inducible protein 6)
- SPATA20 (spermatogenesis associated 20)
- DLK1 (delta like non-canonical Notch ligand 1)
- BTG1 (BTG anti-proliferation factor 1)
- CKB (creatine kinase B)
- NPC2 (NPC intracellular cholesterol transporter 2)
- CACNA2D2 (calcium voltage-gated channel auxiliary subunit alpha2delta 2)
- IGBP1 (immunoglobulin binding protein 1)
- CCNG2 (cyclin G2)
- VIM (vimentin)
- FXYD2 (FXYD domain containing ion transport regulator 2)
- CD24 (CD24 molecule)
- SQSTM1 (sequestosome 1)
- CTSG (cathepsin G)
- CPNE1 (copine 1)
- GLS (glutaminase)
- PNKP (polynucleotide kinase 3'-phosphatase)
- PELI2 (pellino E3 ubiquitin protein ligase family member 2)
- STK26 (serine/threonine kinase 26)
- HOXA5 (homeobox A5)
- HDAC6 (histone deacetylase 6)
- MAGED2 (MAGE family member D2)
- PIP5K1B (phosphatidylinositol-4-phosphate 5-kinase type 1 beta)
- RAP1GAP (RAP1 GTPase activating protein)

Down-regulated or lower (82):
- ABCE1 (ATP binding cassette subfamily E member 1)
- ADM (adrenomedullin)
- AGTR1 (angiotensin II receptor type 1)
- AKR7A3 (aldo-keto reductase family 7 member A3)
- ALDH1A3 (aldehyde dehydrogenase 1 family member A3)
- ATAD2 (ATPase family AAA domain containing 2)
- BIRC5 (baculoviral IAP repeat containing 5)
- C7 (complement C7)
- CAV1 (caveolin 1)
- CCDC86 (coiled-coil domain containing 86)
- CCNA2 (cyclin A2)
- CD36 (CD36 molecule (CD36 blood group))
- CDC42 (cell division cycle 42)
- CDC6 (cell division cycle 6)
- CDK1 (cyclin dependent kinase 1)
- CENPU (centromere protein U)
- COL5A2 (collagen type V alpha 2 chain)
- COTL1 (coactosin like F-actin binding protein 1)
- CSRP2 (cysteine and glycine rich protein 2)
- CTNNAL1 (catenin alpha like 1)
- DDX10 (DEAD-box helicase 10)
- DNAJC9 (DnaJ heat shock protein family (Hsp40) member C9)
- DPT (dermatopontin)
- DTL (denticleless E3 ubiquitin protein ligase adapter)
- DUSP5 (dual specificity phosphatase 5)
- EFEMP1 (EGF-like fibulin extracellular matrix protein 1)
- ELK3 (ETS transcription factor ELK3)
- ELOVL5 (ELOVL fatty acid elongase 5)
- EMP1 (epithelial membrane protein 1)
- FABP5 (fatty acid binding protein 5)
- FEN1 (flap structure-specific endonuclease 1)
- FGL2 (fibrinogen like 2)
- FKBP5 (FKBP prolyl isomerase 5)
- FLRT2 (fibronectin leucine rich transmembrane protein 2)
- FOSL1 (FOS like 1, AP-1 transcription factor subunit)
- G0S2 (G0/G1 switch 2)
- GINS2 (GINS complex subunit 2)
- GJA1 (gap junction protein alpha 1)
- GLIPR1 (GLI pathogenesis related 1)
- GRWD1 (glutamate rich WD repeat containing 1)
- GZMK (granzyme K)
- HLA-DQA1 (major histocompatibility complex, class II, DQ alpha 1)
- HLA-DQB1 (major histocompatibility complex, class II, DQ beta 1)
- HOPX (HOP homeobox)
- HPRT1 (hypoxanthine phosphoribosyltransferase 1)
- KCTD12 (potassium channel tetramerization domain containing 12)
- MCM3 (minichromosome maintenance complex component 3)
- MCM4 (minichromosome maintenance complex component 4)
- MCM6 (minichromosome maintenance complex component 6)
- MRPS12 (mitochondrial ribosomal protein S12)
- MRTO4 (MRT4 homolog, ribosome maturation factor)
- NOC3L (NOC3 like DNA replication regulator)
- NR2F2 (nuclear receptor subfamily 2 group F member 2)
- ODC1 (ornithine decarboxylase 1)
- PAICS (phosphoribosylaminoimidazole carboxylase and phosphoribosylaminoimidazolesuccinocarboxamide synthase)
- PCNA (proliferating cell nuclear antigen)
- PDLIM1 (PDZ and LIM domain 1)
- PLAU (plasminogen activator, urokinase)
- PLK1 (polo like kinase 1)
- POLE2 (DNA polymerase epsilon 2, accessory subunit)
- PRKAG2 (protein kinase AMP-activated non-catalytic subunit gamma 2)
- PRKCH (protein kinase C eta)
- PSME2 (proteasome activator subunit 2)
- PXMP2 (peroxisomal membrane protein 2)
- RFC3 (replication factor C subunit 3)
- RND3 (Rho family GTPase 3)
- RPS4Y1 (ribosomal protein S4 Y-linked 1)
- RRM1 (ribonucleotide reductase catalytic subunit M1)
- RRP1B (ribosomal RNA processing 1B)
- RRS1 (regulator of ribosome synthesis 1)
- SFRP1 (secreted frizzled related protein 1)
- SRM (spermidine synthase)
- STC1 (stanniocalcin 1)
- STEAP1 (STEAP family member 1)
- SUV39H1 (SUV39H1 histone lysine methyltransferase)
- TGFB1 (transforming growth factor beta 1)
- THAP11 (THAP domain containing 11)
- TMEM158 (transmembrane protein 158)
- TUBB2A (tubulin beta 2A class IIa)
- WNT5A (Wnt family member 5A)
- ZDHHC6 (zDHHC palmitoyltransferase 6)
- ZWINT (ZW10 interacting kinetochore protein)
